Organism: Mus musculus
Source: Enrichr library Gene Perturbations from GEO
Set type: genes differentially expressed after knockdown, knockout, mutation or overexpression of the named gene
Resource: http://www.ncbi.nlm.nih.gov/geo/

Up-regulated or higher (386):
1110006E14RIK 2310076G05Rik 2410124H12Rik 2610037D02Rik 3110040M04Rik 4930447C04Rik 4930526L06Rik AA386476 AA645497 Loricrin Acot1 Acsl5 Acta2 Actc1 Adamts1 Adcy7 Adrb2 AF067061 AI504432 AI956758 AIM1 Akr1b10 Akr1b8 Aldh1l1 Aldh5a1
Alox5 Alyreffm10 Amfr Ankrd34b Apol8 Arfgef3 Arg2 Arhgef26 Atp10a AU015836 AU046084 BC080696 Bmal2 Bmerb1 Bmi1 Btla C78878 Ca3 Cacnb3 Card19 Casq2 Cav1 Cav2 Ccdc158 Ccdc40
Ccn1 Ccn2 Ccno Cd109 Cd24a Cd80 Cdh9 Cdkn1c Cdkn2b Cdo1 Cfc1 Cgref1 Chd7 Chst15 Clcn4 Clic6 Clu Cnksr1 Cnn1 Coch Col7a1 Commd3 Comp Cpne2 Cpne8
Crabp2 Crlf1 Cryab Csrp1 Cthrc1 Cubn Cysltr1 Cyyr1 D630023F18Rik Dcxr Ddit4l Dffb Dgkk Dll1 Dll3 Dmkn Dmrtb1 Dnah7a Dnai1 Dok2 Duxbl1 Ecscr Edn1 Eeig2 Eif1ad6
Eif1ad8 Elovl4 Emb Emilin2 Eps8l2 Evpl Fam124a Fam171b Fam217b Fbp1 Fbxo32 Fbxw4 Fcgbp Fgf18 Fgfbp1 Fgfbp3 Fgfr2 Fhl2 Flrt3 Foxa1 Foxa2 Ftx Gabra5 Gadd45g Gal
Galnt12 Galr2 Gas1 Gask1b Gatm Gbp2 Gbp3 Gja1 Glod5 GM11237 Gm11544 Gm13043 Gm15085 Gm16233 Gm1995 Gm2897 Gm3373 Gm4850 Gpat3 Gpsm1 Gpx3 Gpx8 Greb1l Gsn Gyg1
H2-Q7 H4c2 Hacd2 Hecw2 Hes6 Hmgcll1 Hs6st2 Hsd11b2 Hspa1a Hyal1 Id1 Id2 Igtp Il15 Il17b Insm1 Irgm1 Itm2a Jun Kcnh8 Kctd12 Kif21a Klhl26 Krt19 Krt7
Krtap4-13 Lef1 Lefty1 Lefty2 Lgals6 Liph LOC100504837 Lonrf3 Lpar6 Lrrn4 Lrp2 Lrrc8c Lrrk2 Ltb4r2 Lypd6b Magea9 Magec2 Mal2 Man1a Man2b1 Marveld2 Matn1 Mdfic Mkx Mlana
Mlf1 Mlkl Mmp2 Mmrn2 Mogat2 Moxd1 Mpp4 Mrc2 Ms4a10 Ms4a4d Msantd5f10 Msln Myh7 Myl9 Myo7a Naaa Nap1l5 Nbea Neurod1 Nexn Ninj2 Nipal4 Nkx2-9 Nlrc5 Nnat
Nox4 Nsmaf Nudt10 Nudt11 Nxn Id3 P2rx7 Pak3 Pam Patj Pcdh19 Pcdh8 Pde1b Pde5a Pdlim2 Pdpn Pea15a Peg10 Perp Pgap4 Pik3r3 Pitx2 Pla2g4a Pla2g7 Platr30
Plaur Plbd1 Plcl2 Plcxd1 Plec Plek2 Plin2 Plod2 Plxdc2 Ccn3 Pm20d1 Pm20d2 Pmaip1 Pnpla7 Pof1b Rbp7 Ppm1h Ppp1r14c Ppp1r36 Pramel38 Prdm5 Prkar2b Prkd1 Prom1 Prph
Prps2 Prtg Pstpip1 Ptpn13 Ptpn14 Pxdn Pygb Qser1 Rab30 Rab32 Radil Raet1a Rasef Rasgrp3 Rb1 Rbmy Rdh10 Rgcc Rgs14 Ripk4 Rlim Rnase4 Rnd3 Rprm Rtn1
Ryr3 Sall2 Samd9l Sbsn Scamp1 Scin Scn3b Sct Sdc4 Selenop Sema3e Serinc5 Serpinb9b Serpine2 Serpinh1 Sfi1 Sfrp2 Sgce Sh3bgrl Shisal2b Slc25a24 Slc25a31 Slc27a2 Slc34a3 Slc36a4
Slc40a1 Slc43a1 Slc43a3 Slc66a3 Slc7a7 Smarca1 Smtnl1 Smyd2 Sord Sowahb Sox18 Spesp1 Spink1 Spsb4 Spta1 Srsf12 Stox1 Syce1 Synm Synpo2l Syt11 Sytl1 Tacstd2 Taf7l Tafa5
Tagln Tax1bp3 Tchh Tcstv2c Tek Tex15 Tex19.2 Tfpi Thbs3 Them5 Timp4 Tm6sf1 Tm9sf5 Tmem130 Tmem54 Tmem59l Tmem98 Trh Trim47 Trpa1 Tulp4 Twist1 Ubtfl1 Unc45b Usp17la
Vgll3 Vwce Wnt8a Wnt9a Xist Xkr6 Zfp352 Zfp560 Zfp711 Zglp1 Zscan4a

Down-regulated or lower (214):
Septin1, Slc37a1, Sik1, Lrrc34, Rnd1, Tdrp, Zmat4, Mpst, Myh3, H3c15, Ppm1j, Kmt2c, Porcn, Coil, Bhlhe40, G0s2, Gap43, Iffo2, Blvra, Sgk2, Ankrd35, Mylpf, Nupr1, Gna15, Pdss1,
Tex14, Rnf135, Gli2, Pla2g10, Cldn3, Vegfa, 2410003I16Rik, Pck2, Sec14l1, Myo1f, C030013E06Rik, Mcf2, Slc6a1, Sh3bp1, Prdm1, Klf4, Mks1, Slc11a1, Ramp3, LOC100504708, Gsta3, Mymx, Ino80, Slc29a1, Vwf,
Chac1, Suox, Gabbr1, Klk1, Trib3, Psph, Lamc1, Tekt1, Adgrd1, Gm6658, Ttc29, Egln3, Stat6, Pcyt1b, Nfkbid, Bmp4, B4galnt4, Tjp3, Hspb6, Ly75, Rdm1, Serpinb1a, Ly6g6e, Zbtb12, Nqo1,
BC028528, Fam43a, Nr0b1, Sertad3, Aoc3, Gpt2, Clnk, Pfkp, Myb, Mras, Oas1a, Nlrp4f, Myc, Lrriq4, Hbegf, Stmn3, Cox7a1, Plpp3, Pla1a, Fahd1, Dstyk, Serpinb6c, Fzd5, Ceacam1, Gna14,
Pde9a, Crabp1, Mical1, Sfrp1, Slc39a8, Tcf15, Zic2, Spats1, Etv4, Kank4, Crybg2, Hopx, Smtnl2, Sipa1l2, Wdr53, Pycr1, Adipoq, Pkdcc, Qprt, Cobl, Rhd, Accsl, Ildr1, Actn3, Arrdc2,
Fhod3, Lgals9, Lgals3, Sall1, Esrrb, Fam81a, Mthfd2, Fancd2os, Atf5, Gpr160, Alpk3, Hmces, Optn, Rab29, Inhbb, Efcab10, Prdm14, Gdf15, Klf15, Tet2, Abca7, Kdelr3, Epha4, Dppa3, Tnrc6c,
Mast3, Zfp654, Smarcd3, Tbx3, Nkx6-3, Nkain4, Krt42, D630039A03Rik, Fam78a, Itgb7, Lrrc31, Cisd3, Tfap2c, Apoc1, Gm5617, 2310043M15Rik, Asns, B3galnt1, Rad21, Gjb4, Cryzl1, Gjb5, Polr1has, Ly6g6d, LOC106740,
Grtp1, Pcsk6, En2, Adap1, Jdp2, Commd1, Frmd4a, Gm17586, Fgf4, Map10, Lix1l, Sned1, Tulp2, Aldh1b1, Hap1, Jam2, Ltb, Lnx1, Bdh2, Fst, Mia, Pura, Mex3b, 2410137M14Rik, Abtb3,
Pmel, Tst, Calb2, Tnfsf13, F3, Smpd2, Gjb3, Itpka, N4bp3, Prss35, Sox15, Grhl3, Tbc1d10c, Tmem106a

Gene list: Rad21 KD mouse GSE23923 sample 1330
Study: GSE23923
